Organism: Homo sapiens
Source: CM4AI KOLF21J CRISPRi Gene Perturbation Atlas, Harmonizome

Up-regulated genes (268):
ABCB10, ABCC3, ABCG5, ACVRL1, ADAM12, ADGRG3, ADHFE1, AGBL1, AHNAK2, AIP, ALPG, ALX1, ANKRD31, ANLN, APLN, AQP3, ASAP3, ASB12, ASPA, ASPG, ATP1A4, AZU1, BATF2, BORA, BRI3BP,
BTN3A3, C22orf31, C2CD2L, C2CD4C, CACNA1F, CATIP, CCDC159, CCER2, CCNO, CD6, CDH15, CFAP100, CFAP54, CFHR3, CHRM1, CHRNB4, CIMIP7, CISD1, CLCNKB, CLDN2, CMKLR1, CNGB3, CNTF, CNTNAP4, COLEC10,
COQ8B, COX7A1, CPO, CPSF4L, CRIP1, CRYBA1, CSAG2, CSTL1, CTNNBIP1, CXCR5, CYP4X1, DCDC2, DENND3, DENND4A, DEUP1, DLD, DLK1, DMTN, DNAH10, DNAJC12, DNAJC5B, DNHD1, DSC3, DUSP10, EIF4E1B,
EIF4G3, ELFN2, ELOVL7, ENTPD3, EQTN, F13A1, F8A2, FAM186B, FAM24B, FAM3A, FBP1, FBXO15, FBXO21, FFAR4, FOSB, FOXJ1, FPR1, FXYD2, GABRD, GABRR1, GALNTL5, GAREM2, GDPGP1, GFI1, GLIS1,
GLYATL1B, GNG13, GOLGA6C, GOLGA8K, GOLGA8M, GPR12, GSTT2, HABP4, HDAC11, HFE, HGD, HLF, HPCAL4, HS3ST4, HTR6, IFI6, IGFBP7, IGSF10, IL27RA, IL4, INCA1, IPO11, IRF7, ITM2A, ITPRID1,
JAK3, KANSL3, KCNJ2, KCNJ4, KCNK9, KIF5A, KLK7, KPNA7, KRT222, LDB3, LHFPL2, LPA, LRP10, LTB, LTC4S, LYNX1, MAFB, MAMSTR, MAPK15, MAPKBP1, MFAP5, MGAM, MITD1, MITF, MMP28,
MRPS18B, MS4A6E, MST1R, MSX1, MTTP, MYLK2, MYO5C, MYOT, MZB1, NACA2, NAV3, NFYA, NPIPA7, NPPC, NRSN1, NUDT3, NUTM2G, OAS1, OIT3, OLFML1, OPRL1, OR2AG1, OR5H2, OSR2, OTOF,
OTOP1, OVGP1, OVOL3, P2RX3, PAQR6, PCDHB8, PCSK1, PDLIM3, PITX2, PITX3, PIWIL1, PLA2G4D, POGZ, POPDC2, POU2AF1, PRH2, PRR18, PRR29, PRRT1B, PTGER4, PXT1, RAB27B, RAB41, RBM46, RFX6,
RNF112, ROM1, RSPH10B2, RUFY4, RXRG, SARS2, SAXO5, SCUBE3, SEMA3G, SERF1A, SERPINI2, SGK2, SHC2, SIGLEC5, SLC14A1, SLC22A13, SLC23A3, SLC36A2, SLC39A4, SLC46A3, SLC6A1, SMIM18, SNAPC5, SPAG4, SPINK6,
SPINK9, SPMAP2L, SPMIP7, SPRYD4, STC2, STING1, STMND1, STRC, SULT1A3, SYCP2L, SYT3, SYTL5, TIMD4, TLDC2, TMC2, TMEM176A, TMEM176B, TMEM204, TMEM236, TMEM82, TMPPE, TMPRSS11D, TNFSF10, TNNI1, TP63,
TREM2, TRIM72, TRPV5, USP50, VEGFB, VWA3B, WNK4, WNT2, YPEL4, ZBTB16, ZNF300, ZNF316, ZNF396, ZNF492, ZNF527, ZNF662, ZNF852, ZNHIT2

Silenced gene: PTS
